Organism: Homo sapiens
Source: Enrichr library LINCS L1000 Chem Pert
Set type: genes differentially expressed after treatment with a drug or compound
Resource: https://clue.io/

Up-regulated or higher (111):
REG1CP CCDC81 ADSL CHRNA9 AP3S2 PLCE1 CPD IGFBP1 ARIH1 CEP170 CACNA1C C11orf71 ATN1 PAX4 ERG ADH5 FBXL12 CLDN15 PRY C2CD5 NOP14-AS1 CD300A SNCA COX16 ASMT
RAP1GAP ERAL1 GTF2H3 CLDN7 PMP22 XK ASGR2 IFT122 NKAPD1 DOCK9 CA14 COPZ2 ACBD3 GRN TBXA2R EPS8 ABCA4 TBC1D1 GPATCH1 RFX5 AAGAB NUP93 PRCP ELOC ST3GAL6
BTBD3 ALG8 APEH ADCY2 GADD45B SLC5A6 REX1BD ITGA4 PMPCA CCL25 C5 GHR LIMCH1 HAUS7 APC2 CDC42EP1 CYP51A1 EIF3M BMP10 TLCD3A ATF2 DDX28 CUL9 MAU2 TRIM13
NUBP2 CRCP NPBWR2 MBNL1 MNAT1 PNLIPRP2 STIMATE CD40 SLC27A3 HTR3A ITGB3 CEP76 BIRC2 BRAP CD8B LDHC GNL3L FLJ42627 AP2S1 DMWD KLHL20 RARB HLA-C CCDC144A NR2F6
ASRGL1 DKFZP434A062 CPN2 NOS3 PSMB8 PPARG EPOR C1orf35 APBA1 HBS1L UTP25

Down-regulated or lower (35):
- AKIRIN2-AS1
- AKR1A1 (aldo-keto reductase family 1 member A1)
- ALDOA (aldolase, fructose-bisphosphate A)
- ALOX5AP (arachidonate 5-lipoxygenase activating protein)
- ATP5MG (ATP synthase membrane subunit g)
- CAPZA2 (capping actin protein of muscle Z-line subunit alpha 2)
- CCHCR1 (coiled-coil alpha-helical rod protein 1)
- CDC5L (cell division cycle 5 like)
- CDH4 (cadherin 4)
- CENPC (centromere protein C)
- CLEC1B (C-type lectin domain family 1 member B)
- EML3 (EMAP like 3)
- FZD7 (frizzled class receptor 7)
- HFE (homeostatic iron regulator)
- HLA-DRA (major histocompatibility complex, class II, DR alpha)
- HOXD11 (homeobox D11)
- HSPH1 (heat shock protein family H (Hsp110) member 1)
- IGHM (immunoglobulin heavy constant mu)
- IL21R (interleukin 21 receptor)
- ITGB5 (integrin subunit beta 5)
- KLK13 (kallikrein related peptidase 13)
- LHX1 (LIM homeobox 1)
- LILRB3 (leukocyte immunoglobulin like receptor B3)
- LOC440434
- MELK (maternal embryonic leucine zipper kinase)
- MYO1F (myosin IF)
- NOLC1 (nucleolar and coiled-body phosphoprotein 1)
- NRCAM (neuronal cell adhesion molecule)
- PLEKHH3 (pleckstrin homology, MyTH4 and FERM domain containing H3)
- PRKCI (protein kinase C iota)
- QKI (QKI, KH domain containing RNA binding)
- SESN1 (sestrin 1)
- ST7 (suppression of tumorigenicity 7)
- TCF12 (transcription factor 12)
- ZNF83 (zinc finger protein 83)

Gene set: CPC012 A549 6H-spb02303-10.0
